Organism: Homo sapiens
Source: Harmonizome dataset NIBR DRUG-seq U2OS MoA Box Gene Expression Profiles
Set type: drug perturbation
Association: gene-drug perturbation associations by differential expression of gene following drug perturbation
Measurement: gene expression by RNA-seq

Increased expression (4):
- MT1E (metallothionein 1E)
- MT2A (metallothionein 2A)
- RPL12 (ribosomal protein L12)
- APRT (adenine phosphoribosyltransferase)

Decreased expression (1):
SREBF1

Set: BA-46-QO78_10uM
Dose=10uM, 4-(2-Acetyl-5-ethyl-7,7,10,10-tetramethyl-8,9-dihydronaphtho[2,3-b][1,5]benzodiazepin-12-yl)-3-fluorobenzoic acid, Retinoid RXR Antagonists targeting RXRA (Novartis, 44427077)
Link: https://pubchem.ncbi.nlm.nih.gov/compound/44427077
